Tranilast_SNU-423
Homo sapiens, Harmonizome dataset Tahoe Therapeutics Tahoe 100M Perturbation Atlas

Tranilast perturbation in SNU-423 cell line (Tahoe Therapeutics)

Set type: drug perturbation
Association: gene-drug perturbation associations by differential expression of gene following drug perturbation
Measurement: gene expression by RNA-seq

Increased expression (100):
- SOD2 (superoxide dismutase 2)
- MYH9 (myosin heavy chain 9)
- TRIO (trio Rho guanine nucleotide exchange factor)
- SPARC (secreted protein acidic and cysteine rich)
- CD44 (CD44 molecule (IN blood group))
- DST (dystonin)
- FRMD4A (FERM domain containing 4A)
- COL6A3 (collagen type VI alpha 3 chain)
- AGAP1 (ArfGAP with GTPase domain, ankyrin repeat and PH domain 1)
- FTH1 (ferritin heavy chain 1)
- FNDC3B (fibronectin type III domain containing 3B)
- ENO1 (enolase 1)
- ABCA1 (ATP binding cassette subfamily A member 1)
- GRIN2A (glutamate ionotropic receptor NMDA type subunit 2A)
- NAV2 (neuron navigator 2)
- IQCJ-SCHIP1 (IQCJ-SCHIP1 readthrough)
- RAI14 (retinoic acid induced 14)
- NAMPT (nicotinamide phosphoribosyltransferase)
- MACF1 (microtubule actin crosslinking factor 1)
- HSP90AB1 (heat shock protein 90 alpha family class B member 1)
- IGFBP3 (insulin like growth factor binding protein 3)
- CADM1 (cell adhesion molecule 1)
- CDH13 (cadherin 13)
- ZMYND8 (zinc finger MYND-type containing 8)
- FN1 (fibronectin 1)
- PDE10A (phosphodiesterase 10A)
- NPM1 (nucleophosmin 1)
- AKAP12 (A-kinase anchoring protein 12)
- MYOF (myoferlin)
- IMMP2L (inner mitochondrial membrane peptidase subunit 2)
- TNS3 (tensin 3)
- VCAN (versican)
- EEF2 (eukaryotic translation elongation factor 2)
- GBE1 (1,4-alpha-glucan branching enzyme 1)
- HMGA2 (high mobility group AT-hook 2)
- ATRX (ATRX chromatin remodeler)
- KCNMA1 (potassium calcium-activated channel subfamily M alpha 1)
- ASPH (aspartate beta-hydroxylase)
- SPTBN1 (spectrin beta, non-erythrocytic 1)
- ELL2 (elongation factor for RNA polymerase II 2)
- STC1 (stanniocalcin 1)
- GLIS3 (GLIS family zinc finger 3)
- TMEM132D (transmembrane protein 132D)
- BASP1 (brain abundant membrane attached signal protein 1)
- MSN (moesin)
- PRELID2 (PRELI domain containing 2)
- RBMS3 (RNA binding motif single stranded interacting protein 3)
- JMJD1C (jumonji domain containing 1C)
- PLIN2 (perilipin 2)
- EEF1A1 (eukaryotic translation elongation factor 1 alpha 1)
- CANX (calnexin)
- ATXN1 (ataxin 1)
- AFF3 (ALF transcription elongation factor 3)
- SEPTIN9 (septin 9)
- APLP2 (amyloid beta precursor like protein 2)
- MMP12 (matrix metallopeptidase 12)
- STAT1 (signal transducer and activator of transcription 1)
- MAGI2 (membrane associated guanylate kinase, WW and PDZ domain containing 2)
- FRMPD4 (FERM and PDZ domain containing 4)
- TPM4 (tropomyosin 4)
- EDIL3 (EGF like and discoidin domains 3)
- ADAM12 (ADAM metallopeptidase domain 12)
- SDK1 (sidekick cell adhesion molecule 1)
- EFNA5 (ephrin A5)
- RAD51B (RAD51 paralog B)
- TNIP1 (TNFAIP3 interacting protein 1)
- PSD3 (pleckstrin and Sec7 domain containing 3)
- OPTN (optineurin)
- COL5A1 (collagen type V alpha 1 chain)
- YWHAZ (tyrosine 3-monooxygenase/tryptophan 5-monooxygenase activation protein zeta)
- PHF21A (PHD finger protein 21A)
- SFRP1 (secreted frizzled related protein 1)
- ARFGAP3 (ARF GTPase activating protein 3)
- ZNF292 (zinc finger protein 292)
- FMNL2 (formin like 2)
- LAMP2 (lysosome associated membrane protein 2)
- ASAP1 (ArfGAP with SH3 domain, ankyrin repeat and PH domain 1)
- BNC2 (basonuclin zinc finger protein 2)
- HNRNPU (heterogeneous nuclear ribonucleoprotein U)
- TENT5A (terminal nucleotidyltransferase 5A)
- ITGB1 (integrin subunit beta 1)
- STAG2 (STAG2 cohesin complex component)
- DIAPH2 (diaphanous related formin 2)
- P4HA2 (prolyl 4-hydroxylase subunit alpha 2)
- RUNX1 (RUNX family transcription factor 1)
- FNIP1 (folliculin interacting protein 1)
- MXI1 (MAX interactor 1, dimerization protein)
- AKT3 (AKT serine/threonine kinase 3)
- ZMIZ1 (zinc finger MIZ-type containing 1)
- IL6ST (interleukin 6 cytokine family signal transducer)
- IFIT3 (interferon induced protein with tetratricopeptide repeats 3)
- BTG1 (BTG anti-proliferation factor 1)
- P4HB (prolyl 4-hydroxylase subunit beta)
- PARP14 (poly(ADP-ribose) polymerase family member 14)
- SLC35F3 (solute carrier family 35 member F3)
- EGFR (epidermal growth factor receptor)
- UTRN (utrophin)
- BNIP3 (BCL2 interacting protein 3)
- PAPPA (pappalysin 1)
- DLG1 (discs large MAGUK scaffold protein 1)

Decreased expression (100):
- GAPDH (glyceraldehyde-3-phosphate dehydrogenase)
- HLA-B (major histocompatibility complex, class I, B)
- TMSB10 (thymosin beta 10)
- BICC1 (BicC family RNA binding protein 1)
- VCL (vinculin)
- MT2A (metallothionein 2A)
- RPS3 (ribosomal protein S3)
- FTL (ferritin light chain)
- RPL37A (ribosomal protein L37a)
- PHLDB2 (pleckstrin homology like domain family B member 2)
- RPS6 (ribosomal protein S6)
- RPL23 (ribosomal protein L23)
- RPL36 (ribosomal protein L36)
- EIF1 (eukaryotic translation initiation factor 1)
- RPL35A (ribosomal protein L35a)
- SLC38A2 (solute carrier family 38 member 2)
- RPL19 (ribosomal protein L19)
- RPL36A (ribosomal protein L36a)
- LOC112694756 (uncharaterized LOC112694756)
- PALLD (palladin, cytoskeletal associated protein)
- RPS12 (ribosomal protein S12)
- RPS8 (ribosomal protein S8)
- RPS19 (ribosomal protein S19)
- RPS23 (ribosomal protein S23)
- RPS24 (ribosomal protein S24)
- EGR1 (early growth response 1)
- RPL31 (ribosomal protein L31)
- RPLP2 (ribosomal protein lateral stalk subunit P2)
- RPS4X (ribosomal protein S4 X-linked)
- RPS14 (ribosomal protein S14)
- RPL9 (ribosomal protein L9)
- RPL26 (ribosomal protein L26)
- RPL12 (ribosomal protein L12)
- KYNU (kynureninase)
- RPL32 (ribosomal protein L32)
- NCOA7 (nuclear receptor coactivator 7)
- RPS27A (ribosomal protein S27a)
- RPS15 (ribosomal protein S15)
- LDHA (lactate dehydrogenase A)
- RPLP1 (ribosomal protein lateral stalk subunit P1)
- RPS29 (ribosomal protein S29)
- WSB1 (WD repeat and SOCS box containing 1)
- ZSWIM6 (zinc finger SWIM-type containing 6)
- RPL11 (ribosomal protein L11)
- SMURF2 (SMAD specific E3 ubiquitin protein ligase 2)
- UBE2B (ubiquitin conjugating enzyme E2 B)
- RPL27A (ribosomal protein L27a)
- COX4I1 (cytochrome c oxidase subunit 4I1)
- NABP1 (nucleic acid binding protein 1)
- RPL35 (ribosomal protein L35)
- IER3 (immediate early response 3)
- RPL13A (ribosomal protein L13a)
- IFITM3 (interferon induced transmembrane protein 3)
- RPS17 (ribosomal protein S17)
- ATP2B1 (ATPase plasma membrane Ca2+ transporting 1)
- RPL34 (ribosomal protein L34)
- RICTOR (RPTOR independent companion of MTOR complex 2)
- INTS6 (integrator complex subunit 6)
- ARL6IP1 (ARL6 interacting reticulophagy regulator 1)
- TPT1 (tumor protein, translationally-controlled 1)
- SLC25A5 (solute carrier family 25 member 5)
- SH3RF2 (SH3 domain containing ring finger 2)
- RPL38 (ribosomal protein L38)
- FUS (FUS DNA/RNA binding protein)
- RPS25 (ribosomal protein S25)
- RRAS2 (RAS related 2)
- IFITM1 (interferon induced transmembrane protein 1)
- RPS13 (ribosomal protein S13)
- S100A9 (S100 calcium binding protein A9)
- RPL15 (ribosomal protein L15)
- RPL8 (ribosomal protein L8)
- UBB (ubiquitin B)
- CDK17 (cyclin dependent kinase 17)
- RACK1 (receptor for activated C kinase 1)
- RPL7A (ribosomal protein L7a)
- RPS11 (ribosomal protein S11)
- SAR1A (secretion associated Ras related GTPase 1A)
- RPL28 (ribosomal protein L28)
- UQCRB (ubiquinol-cytochrome c reductase binding protein)
- AHI1 (Abelson helper integration site 1)
- HNRNPH1 (heterogeneous nuclear ribonucleoprotein H1)
- UBA52 (ubiquitin A-52 residue ribosomal protein fusion product 1)
- GOPC (golgi associated PDZ and coiled-coil motif containing)
- SMAD3 (SMAD family member 3)
- IFI6 (interferon alpha inducible protein 6)
- SMAD2 (SMAD family member 2)
- CAPZA2 (capping actin protein of muscle Z-line subunit alpha 2)
- RPL37 (ribosomal protein L37)
- RPS5 (ribosomal protein S5)
- RPS10 (ribosomal protein S10)
- TUBB (tubulin beta class I)
- PFN1 (profilin 1)
- DCBLD2 (discoidin, CUB and LCCL domain containing 2)
- SDC4 (syndecan 4)
- ASTN2 (astrotactin 2)
- MON2 (MON2 regulator of endosome-to-Golgi trafficking)
- RPS16 (ribosomal protein S16)
- OLA1 (Obg like ATPase 1)
- DCBLD1 (discoidin, CUB and LCCL domain containing 1)
- RAB3GAP1 (RAB3 GTPase activating protein catalytic subunit 1)
